Organism: Homo sapiens
Source: Harmonizome dataset CM4AI KOLF21J CRISPRi Gene Perturbation Atlas
Set type: gene perturbation
Association: gene-gene perturbation associations by differential expression of gene A following perturbation of gene B
Measurement: gene expression by RNA-seq

Increased expression (196):
TUBA3D, ZNF502, CDH5, WDR87, OR52H1, SERPINA12, MUC1, PCDHB7, FOXA2, TNNI1, FGD2, SLC5A9, PCDHA8, SECTM1, SIX2, CST11, LURAP1L, CD93, ALK, NAPSA, NR1H4, OR5K3, CCNB3, ADTRP, REN,
GFI1, RPL3L, HCST, RDH12, SPINK13, SETSIP, SLC39A12, SPACA5, ASPA, RPE65, TMEM191B, OR2AG1, FFAR4, DSG2, ARHGAP36, FETUB, CEP295NL, SIGLEC9, LRG1, OIT3, WASL-DT, H2BC1, CES4A, PRPSAP1, YIPF7,
GPX5, SPEM1, OR2T8, FRG2C, STX11, MISP3, DERPC, LINC02268, C19orf85, NUDT4B, DEFB131A, CFAP276, CCDC190, ANKRD40CL, TBXT, TMEM275, KRT80, LMNTD1, SAG, RUNX3, MYH13, IAPP, C1orf162, CXCL16, SLPI,
CD79A, CD79B, SCN10A, SLC9A4, TBX3, RANGRF, ARL14EPL, PRDM7, DYNAP, IL16, PTH, SAA4, SLC12A3, FAM186A, CCR6, EPGN, PRSS38, SYNE3, EHF, TRIM7, SOWAHC, ORM2, PCDHGB1, GSC2, ZNHIT6,
OR9Q1, CRABP1, ANKRD62, CALML5, DNAJC22, PTGDS, C5AR2, AMER2, KLHL1, CRYBB2, KLHL41, FBXO40, P2RX1, ZCCHC12, ISL1, VWA7, KCNN4, CLEC18C, OR2F1, MUC16, CHRNA1, RSPH10B, C16orf78, HK3, LAIR1,
TDRD15, SLC6A17, ITGB3, HPX, APOL4, SLC22A9, RBP4, FXYD2, ANKRD30A, IL22RA1, HELZ2, ASCL3, GCNT3, OR1G1, TMEM184A, PODN, TPRX1, CHRNA10, GAD2, TMEM132C, ARSH, EMCN, FGF9, PCDHGA11, IL23R,
SERPINC1, AGBL4, MSANTD1, ASAH2, PF4V1, TGM4, MMEL1, APOL1, ANKRD2, GOLGA8O, ANGPTL3, TP63, GBA1, TMEM187, EIF2B2, FIMP1, CACNG3, STMP1, ILDR1, ZNF593OS, C3orf49, CMC2, CDC20, DUSP14, BANP,
IQSEC3, DENND2D, ZNF425, KCTD3, JMJD6, ZNF205, RABGGTB, PPFIBP1, MYH14, KATNBL1, ZCWPW2, CPNE3, PCSK7, PML, GNB4, TASOR, PCDHGA1, CGRRF1, RAP2C, ATP6V0A1, METTL9

Decreased expression (102):
- LOC112694756 (uncharaterized LOC112694756)
- MYSM1 (Myb like, SWIRM and MPN domains 1)
- GJB3 (gap junction protein beta 3)
- RXRA (retinoid X receptor alpha)
- DZIP1 (DAZ interacting zinc finger protein 1)
- ANGPTL7 (angiopoietin like 7)
- ZFYVE19 (zinc finger FYVE-type containing 19)
- MKKS (MKKS centrosomal shuttling protein)
- LRRC31 (leucine rich repeat containing 31)
- REEP1 (receptor accessory protein 1)
- SLC51A (solute carrier family 51 member A)
- BCAS1 (brain enriched myelin associated protein 1)
- TMEM86A (transmembrane protein 86A)
- RNF222 (ring finger protein 222)
- POTEJ (POTE ankyrin domain family member J)
- LRRIQ4 (leucine rich repeats and IQ motif containing 4)
- ZNF233 (zinc finger protein 233)
- TUBB1 (tubulin beta 1 class VI)
- ALDOB (aldolase, fructose-bisphosphate B)
- DNAAF1 (dynein axonemal assembly factor 1)
- MLANA (melan-A)
- C4orf50 (chromosome 4 open reading frame 50)
- PCDHGC3 (protocadherin gamma subfamily C, 3)
- C2CD3 (C2 domain containing 3 centriole elongation regulator)
- TNFSF13B (TNF superfamily member 13b)
- KCND3 (potassium voltage-gated channel subfamily D member 3)
- GJA1 (gap junction protein alpha 1)
- WIPI1 (WD repeat domain, phosphoinositide interacting 1)
- CYP2E1 (cytochrome P450 family 2 subfamily E member 1)
- NXPH3 (neurexophilin 3)
- PDYN (prodynorphin)
- CACNA1I (calcium voltage-gated channel subunit alpha1 I)
- KANK4 (KN motif and ankyrin repeat domains 4)
- ZMYND10 (zinc finger MYND-type containing 10)
- CD248 (CD248 molecule)
- SLC52A1 (solute carrier family 52 member 1)
- DND1 (DND microRNA-mediated repression inhibitor 1)
- AGXT2 (alanine--glyoxylate aminotransferase 2)
- GCOM1 (GCOM1, MYZAP-POLR2M combined locus)
- IGIP (IgA inducing protein)
- TM4SF19 (transmembrane 4 L six family member 19)
- NGB (neuroglobin)
- PPIC (peptidylprolyl isomerase C)
- HSPA1L (heat shock protein family A (Hsp70) member 1 like)
- LRRN4 (leucine rich repeat neuronal 4)
- ART4 (ADP-ribosyltransferase 4 (inactive) (Dombrock blood group))
- PFN4 (profilin family member 4)
- TFE3 (transcription factor binding to IGHM enhancer 3)
- APOBEC3C (apolipoprotein B mRNA editing enzyme catalytic subunit 3C)
- WDR5B (WD repeat domain 5B)
- ZC3H12B (zinc finger CCCH-type containing 12B)
- RAD51 (RAD51 recombinase)
- SPR (sepiapterin reductase)
- MYPOP (Myb related transcription factor, partner of profilin)
- PRKCB (protein kinase C beta)
- GIT1 (GIT ArfGAP 1)
- KBTBD12 (kelch repeat and BTB domain containing 12)
- CFAP68 (cilia and flagella associated protein 68)
- NDUFS7 (NADH:ubiquinone oxidoreductase core subunit S7)
- TMEM248 (transmembrane protein 248)
- ITPR2 (inositol 1,4,5-trisphosphate receptor type 2)
- TMED5 (transmembrane p24 trafficking protein 5)
- BCOR (BCL6 corepressor)
- NADSYN1 (NAD synthetase 1)
- IRF7 (interferon regulatory factor 7)
- C1QL3 (complement C1q like 3)
- FMO3 (flavin containing dimethylaniline monoxygenase 3)
- TRMT2B (tRNA methyltransferase 2B)
- GEMIN7 (gem nuclear organelle associated protein 7)
- PELI1 (pellino E3 ubiquitin protein ligase 1)
- PROCR (protein C receptor)
- NRCAM (neuronal cell adhesion molecule)
- ERCC5 (ERCC excision repair 5, endonuclease)
- RAB2B (RAB2B, member RAS oncogene family)
- ADGRG5 (adhesion G protein-coupled receptor G5)
- SPDYE3 (speedy/RINGO cell cycle regulator family member E3)
- TCEAL7 (transcription elongation factor A like 7)
- TCF4 (transcription factor 4)
- IGSF1 (immunoglobulin superfamily member 1)
- ZNF26 (zinc finger protein 26)
- SRP14 (signal recognition particle 14)
- AK1 (adenylate kinase 1)
- LAD1 (ladinin 1)
- TRIM58 (tripartite motif containing 58)
- OGT (O-linked N-acetylglucosamine (GlcNAc) transferase)
- TNXB (tenascin XB)
- ZDHHC3 (zDHHC palmitoyltransferase 3)
- SOD1 (superoxide dismutase 1)
- H1-5 (H1.5 linker histone, cluster member)
- UNC50 (unc-50 inner nuclear membrane RNA binding protein)
- TAFA3 (TAFA chemokine like family member 3)
- PLXDC1 (plexin domain containing 1)
- TP73 (tumor protein p73)
- DACT3 (dishevelled binding antagonist of beta catenin 3)
- AGAP3 (ArfGAP with GTPase domain, ankyrin repeat and PH domain 3)
- IL1RAPL1 (interleukin 1 receptor accessory protein like 1)
- ATP5MK (ATP synthase membrane subunit k)
- ZNF585A (zinc finger protein 585A)
- RAB3A (RAB3A, member RAS oncogene family)
- EIF2AK3 (eukaryotic translation initiation factor 2 alpha kinase 3)
- CCT2 (chaperonin containing TCP1 subunit 2)
- UEVLD (UEV and lactate/malate dehyrogenase domains)

Gene list: DMC1
DNA meiotic recombinase 1. This gene encodes a member of the superfamily of recombinases (also called DNA strand-exchange proteins). Recombinases are important for repairing double-strand DNA breaks during mitosis and meiosis. This protein, which is evolutionarily conserved, is reported to be essential for meiotic homologous recombination and may thus play an important role in generating diversity of genetic information. Alternative splicing results in multiple transcript variants. [provided by RefSeq, May 2013] (NCBI Entrez Gene Database, 11144)
